Gene list: BRD-A39996500_radicicol_MDAMB231_24_h_3.33_um
Species: Homo sapiens
Database: Harmonizome dataset LINCS L1000 CMAP Signatures of Differentially Expressed Genes for Small Molecules
Set type: small molecule perturbation
Association: gene-small molecule associations by differential expression of gene following small molecule perturbation
Measurement: gene expression by L1000 assay

Increased expression (119):
1060P11.3, ABCC4, ABHD4, ADA, ADAM10, ADGRG2, AHSA1, AKR1C1, APOL1, ASS1, AURKA, BAG3, BRD8, C1QB, C1S, CALR, CBLB, CHI3L2, CHORDC1, CKS2, COL5A1, CRABP1, CRISPLD2, CTSV, CXCL5,
CYP51A1, DAPK1, DAZAP2, DDIT4, DHCR24, DHCR7, DHRS3, DHRS7, DLGAP5, DLK1, DNAJB1, EGFL6, EPAS1, EPHX1, FADS1, FTH1, FXR1, GAB2, GJA1, GLUL, GPC1, HIC2, HMGCR, HMGCS1, HMOX1,
HNRNPH1, HSPA1A, HSPA2, HSPA8, HSPB1, HSPD1, HSPH1, IGHMBP2, IGKV4-1, INSR, ITM2C, JMJD6, KDELR1, KDELR3, KDM3A, KIF14, KIF2C, KPNA2, LAMP3, LBH, LCN2, LDHB, MAGED1, ME1, MEIS2,
MSMO1, NOTCH3, NQO1, NUSAP1, NXN, OSBPL9, P3H2, P4HA2, PBXIP1, PFN2, PI3, PIR, QPRT, RAP1GAP, RAPGEF2, SC5D, SELENBP1, SERPINH1, SLC35D1, SLC7A11, SLC7A7, SLC7A8, SLIT2, SLPI, SMCO4,
SORD, SPON2, SQLE, ST13, ST6GAL1, SV2C, TAC1, TBX3, TLK2, TRIM2, TSPAN13, UFM1, WFS1, WSB1, WT1, XIST, YPEL5, ZNF266, ZNF91

Decreased expression (155):
CD24 TACSTD2 PTPN12 MICAL2 MET ACOT9 SPP1 AMIGO2 MTMR11 MARCKS RFTN1 F3 TUBG1 CPA3 DDB2 MTHFD1 TPSAB1 NR2F2 TOX3 G0S2 ETV1 SNAI2 TMEM158 RNF128 SMYD2
ARHGAP29 MCM3 GNAS TNC VCAN MCM6 COL13A1 SERPINE1 ALDH1A3 AREG KRT23 DNAJA3 CCNE2 CCN1 MCM7 IGFBP7 MTSS1 PRKACB NRP1 MPZL2 HNMT SRPX VEGFC DCK SERPINB1
OSBPL10 PPP3CA CLC DDX3Y RASA1 ANK2 HBEGF CD36 MALL ITGA6 CAPN2 CD302 TM4SF1 ADRB2 ELK3 EPS8 AXL JUN NT5E MYH11 CPE TIPARP KCTD12 SERPINE2 SPATS2L
OLFM4 HMGA1 STEAP3 UGT2B28 PHLDA1 FABP4 NRN1 SERPINA1 POLE2 GATM ARL4C AHR FOSL1 AKAP12 STX1A ESR1 SOX9 NELL2 LGALS1 PCOLCE2 DLC1 CXCL14 PLAT EREG PRSS3
EIF5A QPCT COTL1 BRCA1 SLC25A24 PEG10 ENPP1 PNP DUSP5 ARMCX1 WSB2 CXCR4 PLN IER3 ADIRF DTL PCLO S100A2 DUSP4 MYBL1 DUSP6 DHFR PLAUR TFF3 E2F2
TNFRSF12A CEP170 CXCL12 PCNA PDGFC TSPAN5 KLF4 CD58 THBS1 GRIA2 GALNT3 GPM6A SPRY2 SMURF2 ZBTB18 MCM4 SLC20A1 FABP5 PLAU EMP1 PAM PYCARD DPYSL2 ACTB WWTR1
TPSB2 VIM PHLDA2 NAV3 CKLF
